SHD
Homo sapiens, Harmonizome dataset CM4AI KOLF21J CRISPRi Gene Perturbation Atlas

Src homology 2 domain containing transforming protein D.  (NCBI Entrez Gene Database, 56961)

Set type: gene perturbation
Association: gene-gene perturbation associations by differential expression of gene A following perturbation of gene B
Measurement: gene expression by RNA-seq

Increased expression (242):
PCDHA6, GBP7, AHNAK2, MRPL53, BATF3, ADRB2, RDH16, DCST1, SLC41A1, SHBG, OR56A1, GABRB2, DOC2B, NKX3-1, FGF18, FZD9, ABCA10, BMP8B, MEPE, LOC112694756, CD68, CD27, ETFBKMT, KLB, NIBAN3,
SYCP1, B3GALT2, PLAUR, NCKAP1L, JOSD2, ZNF16, EGFLAM, SLC22A14, HBA2, TAS2R31, OR5H6, ATP13A4, C2orf80, HCST, RS1, CPED1, PTGER2, IGFBPL1, NOTO, TNFRSF13C, SLC6A3, SLC9C2, HORMAD1, SLC4A9, C19orf38,
CLEC19A, SPOCD1, SLC25A41, FREM1, NME8, NXPH3, SPINK6, SPINK4, RGL4, USP26, WDR87, MS4A4E, SLC26A7, CELF2, CREBL2, THRSP, RFPL3, LILRB3, LY6S, CARMIL1, SPATS1, CES4A, ALX1, RHCE, FOXN4,
C1QTNF9B, SPMIP7, BDKRB2, WNT16, DOK2, PHF24, GPAT3, LRRC8C-DT, CPNE8-AS1, CIMAP1B, LOC124906010, CCNP, BNIP5, CBLIF, DEPP1, SMIM38, CRYZL2P-SEC16B, SLF2, FCMR, ZNF441, OR52E5, IAPP, TLR6, NHLRC4, TMEM236,
CD79A, CALCA, FAM43B, POLR2J2, TLE2, PRB2, OASL, C1QL2, INSRR, GPR37L1, ARMCX5-GPRASP2, KCND3, FAM228A, GATA3, LRRC70, ALG10B, BARX2, CNTFR, KDM4A, RASAL3, FOXD1, TDRKH, RNF222, CST7, KRT222,
NOX1, EVX2, TIGD3, KLF1, ADAM7, LAIR1, ABTB1, SLC6A13, DNAH12, OXGR1, PCDHGB2, MGAT1, SLITRK1, DDX4, PSORS1C2, IER5L, SCGB1A1, ZMYND12, OR3A1, CAV2, GP1BA, TREH, CDH13, CLEC4G, CDH17,
DND1, SLC38A8, CDH26, SLC25A34, TSPAN16, RIN1, PCDHAC1, XRCC2, LAMB4, SPHKAP, ITGB7, AICDA, CBX8, HSD17B1, FAM209A, C2CD4A, P2RY13, IL1A, ZFP92, FSHR, CALR3, ITGA11, SEZ6L, KCNJ15, RNASE1,
SSPN, PLS1, CHRNB2, NLRP3, CHRNA10, GALNT9, GMPR2, ATOH7, CCDC138, PSD4, TPRX1, BTBD18, BTBD19, RHOJ, SLC22A6, SPON2, NLRP14, GALP, POPDC2, COPZ2, TMEM86B, SMIM1, LCP1, CHAD, ALDH1A1,
ACVRL1, MS4A12, CLCNKB, ALLC, OR10G3, GNG13, RNF5, NAA11, PADI3, ANGPTL4, ANKRD7, B3GNT3, ITPKA, CPVL, CUL4B, SORBS1, NKIRAS1, ZNF3, PPCDC, RNF103, MAT2B, CCNG1, KCNIP2, COCH, CDC14B,
ZDHHC13, ERCC8, LGR4, MEGF9, NFKBIE, GRIK3, EIF2A, TTC7B, PLEKHJ1, HACL1, WIZ, DNAJC15, PPTC7, MMP9, SULF1, PHACTR1, MFAP2

Decreased expression (106):
- CBX7 (chromobox 7)
- ETV3 (ETS variant transcription factor 3)
- SEMA3D (semaphorin 3D)
- CAMSAP3 (calmodulin regulated spectrin associated protein family member 3)
- SYNE1 (spectrin repeat containing nuclear envelope protein 1)
- SOD3 (superoxide dismutase 3)
- RAD51 (RAD51 recombinase)
- TBX19 (T-box transcription factor 19)
- ZNF780A (zinc finger protein 780A)
- LIAT1 (ligand of ATE1)
- NRK (Nik related kinase)
- ATP6V0A4 (ATPase H+ transporting V0 subunit a4)
- MATN1 (matrilin 1)
- RAI1 (retinoic acid induced 1)
- MICB (MHC class I polypeptide-related sequence B)
- XPA (XPA, DNA damage recognition and repair factor)
- DBNL (drebrin like)
- DNAH5 (dynein axonemal heavy chain 5)
- TPMT (thiopurine S-methyltransferase)
- MANBA (mannosidase beta)
- AP4M1 (adaptor related protein complex 4 subunit mu 1)
- ESRRB (estrogen related receptor beta)
- CTBS (chitobiase)
- SMCHD1 (structural maintenance of chromosomes flexible hinge domain containing 1)
- TMEM256 (transmembrane protein 256)
- SLC7A14 (solute carrier family 7 member 14)
- SOCS2 (suppressor of cytokine signaling 2)
- CAMKK1 (calcium/calmodulin dependent protein kinase kinase 1)
- ZSCAN22 (zinc finger and SCAN domain containing 22)
- NARS2 (asparaginyl-tRNA synthetase 2, mitochondrial)
- POU5F1B (POU class 5 homeobox 1B)
- FAM91A1 (family with sequence similarity 91 member A1)
- TAS2R20 (taste 2 receptor member 20)
- LIN7B (lin-7 cell polarity scaffold B)
- SCML1 (Scm polycomb group protein like 1)
- HSD17B7 (hydroxysteroid 17-beta dehydrogenase 7)
- SOD1 (superoxide dismutase 1)
- RTL8A (retrotransposon Gag like 8A)
- NUDT18 (nudix hydrolase 18)
- TEKTIP1 (tektin bundle interacting protein 1)
- NLRP10 (NLR family pyrin domain containing 10)
- SYT15B (synaptotagmin 15B)
- CSP2 (CS pseudogene 2)
- JHY (junctional cadherin complex regulator)
- CUBN (cubilin)
- SPINK2 (serine peptidase inhibitor Kazal type 2)
- SHC2 (SHC adaptor protein 2)
- FAM131C (family with sequence similarity 131 member C)
- FBXO4 (F-box protein 4)
- FBLN5 (fibulin 5)
- SLC5A11 (solute carrier family 5 member 11)
- BRINP3 (BMP/retinoic acid inducible neural specific 3)
- LINGO3 (leucine rich repeat and Ig domain containing 3)
- TP53INP2 (tumor protein p53 inducible nuclear protein 2)
- ATAD3C (ATPase family AAA domain containing 3C)
- XKRX (XK related X-linked)
- ADGRD1 (adhesion G protein-coupled receptor D1)
- ACAN (aggrecan)
- TRPM5 (transient receptor potential cation channel subfamily M member 5)
- SEMA7A (semaphorin 7A (JohnMiltonHagen blood group))
- HPD (4-hydroxyphenylpyruvate dioxygenase)
- NPIPB15 (nuclear pore complex interacting protein family member B15)
- ANKFN1 (ankyrin repeat and fibronectin type III domain containing 1)
- GSTT2B (glutathione S-transferase theta 2B)
- C11orf42 (chromosome 11 open reading frame 42)
- LGALS14 (galectin 14)
- NABP1 (nucleic acid binding protein 1)
- SLC22A2 (solute carrier family 22 member 2)
- WNK4 (WNK lysine deficient protein kinase 4)
- NXN (nucleoredoxin)
- GPR179 (G protein-coupled receptor 179)
- DNAH1 (dynein axonemal heavy chain 1)
- EFCAB12 (EF-hand calcium binding domain 12)
- DKKL1 (dickkopf like acrosomal protein 1)
- AP1S3 (adaptor related protein complex 1 subunit sigma 3)
- BBIP1 (BBSome interacting protein 1)
- PDSS1 (decaprenyl diphosphate synthase subunit 1)
- ADD2 (adducin 2)
- BRSK2 (BR serine/threonine kinase 2)
- TEAD1 (TEA domain transcription factor 1)
- PRKG2 (protein kinase cGMP-dependent 2)
- FAM13A (family with sequence similarity 13 member A)
- CASR (calcium sensing receptor)
- TUBB2A (tubulin beta 2A class IIa)
- GNAI1 (G protein subunit alpha i1)
- AK5 (adenylate kinase 5)
- EIF2S1 (eukaryotic translation initiation factor 2 subunit alpha)
- DNAJC19 (DnaJ heat shock protein family (Hsp40) member C19)
- EFHC2 (EF-hand domain containing 2)
- KIZ (kizuna centrosomal protein)
- CDC34 (cell division cycle 34, ubiquitin conjugating enzyme)
- PDIA3 (protein disulfide isomerase family A member 3)
- SDHAF2 (succinate dehydrogenase complex assembly factor 2)
- RUSC1 (RUN and SH3 domain containing 1)
- ZNF300 (zinc finger protein 300)
- ARID5B (AT-rich interaction domain 5B)
- RBP5 (retinol binding protein 5)
- BBOF1 (basal body orientation factor 1)
- GPBP1 (GC-rich promoter binding protein 1)
- AMACR (alpha-methylacyl-CoA racemase)
- TMEM106A (transmembrane protein 106A)
- AVIL (advillin)
- OLA1 (Obg like ATPase 1)
- ARRDC3 (arrestin domain containing 3)
- SCAMP3 (secretory carrier membrane protein 3)
- WNK2 (WNK lysine deficient protein kinase 2)
